Gene set: CPC006 A549 6H-vx-680-10.0
Species: Homo sapiens
Database: Enrichr library LINCS L1000 Chem Pert
Set type: genes differentially expressed after treatment with a drug or compound
Resource: https://clue.io/

Up-regulated or higher (49):
TRAPPC3, OXCT1, TLCD3A, CHRDL1, ANKRD27, FRS2, CDC14A, ELP4, AKIRIN2-AS1, GNB5, PLPBP, LOX, XK, CLEC4A, TFDP1, CLASP2, CAPN10, OXA1L, IGHM, GTF2H3, VCAM1, HMOX2, ATP6V0E1, CLDN18, GPATCH3,
BIRC2, PIK3R3, OGFOD1, ARMC8, ARHGEF40, PSMB10, AKR1A1, KLF3-AS1, PTBP2, ITGB5, ATP6AP2, CCNA2, CUL5, UBR5, CCDC81, CAPRIN1, MTA1, PSME2, CEP104, MTMR7, CHRNG, CCT6A, CDADC1, DIAPH1

Down-regulated or lower (43):
CCR9, FOXO1, BZW1, PTPN1, XBP1, COPB2, CLU, CDC40, PRPF18, ATG10, ARID5B, FAM149B1, SPEN, LPGAT1, AQP1, EED, ALDH3A1, SH3BP5, KCNJ12, ENSA, F11R, GABRE, SLC5A6, CD63, IGHM,
AURKA, HTR5A, ALX3, AGTR1, RGS10, NRG1, PPWD1, FKBP4, DLK2, ITGB4, MIA2, AKR1B1, ADAMTS7, AGTR2, DPP6, LDAH, IGFBP2, C10orf95
